Gene set: CPC011 PC3 6H-wortmannin-10.0
Species: Homo sapiens
Database: Enrichr library LINCS L1000 Chem Pert
Set type: genes differentially expressed after treatment with a drug or compound
Resource: https://clue.io/

Up-regulated or higher (173):
ACTG1, ADAP1, ADCYAP1, ADD1, AFM, AGL, AHNAK, AIRIM, AK2, AKR1C2, ALDH18A1, ALDH3A1, AP2S1, APBB1, APOE, AQP1, ARF6, ARHGAP28, ARHGEF15, ARHGEF16, ARHGEF6, ARID5B, ARRB2, ASCL3, ASIC2,
ASMTL, ASXL2, ATF1, ATF4, ATG9A, ATP11A, ATP1A1, ATP5F1D, ATXN10, ATXN2L, AURKA, BBX, BHLHE40, BLK, C11orf71, C1QA, C1QB, CA14, CA4, CACNG4, CACNG5, CAPN10, CAPZA2, CARMIL1, CASP1,
CCDC106, CCDC25, CCDC59, CCHCR1, CCR6, CCR9, CD52, CDC40, CEBPD, CEP72, CEP76, CFH, CFI, CHMP1B, CHRNA9, CHRNG, CLEC4A, CLN8, CMAS, CNPY2, CNPY4, COL10A1, COL11A1, COL16A1, COL1A1,
CPD, CRAT, CREB3L1, CRTC3, CRY2, CTAGE11P, CTBP1, CTR9, CTRB2, DCTD, DDX52, DERA, DHRS12, DLEC1, DLGAP4, DMP1, DNAI2, DNMT3L, DPM2, DRD1, DTWD1, DUSP22, EID1, EMC7, EPHA3,
ERG, ESD, ESR1, F11R, FAIM, FAM13B, FN1, FOSL2, FRMPD1, GABRA3, GLP2R, GNAI3, GTF2H2B, GTF2H3, GTPBP1, HEMK1, HLA-C, HLA-F-AS1, HNF4G, HNRNPH3, HRC, HSD17B11, IKBKB, IKBKE, INTS3,
JPT2, KCNH6, KCTD5, KIF15, LAP3, LINC00472, MAP2K5, MCM3, MYG1, MYO10, NALF2, NFATC3, NOS3, NOSIP, NPHP4, NPTN, NR3C2, NUDT21, OR2B2, PHKB, PLCE1, PLEKHH3, PPARG, PPFIBP1, PRCP,
PROS1, PSMD9, PTK2B, PTMA, PTPN12, PTPN21, PUF60, RAP1GAP, RFNG, RHO, RTCB, SLC19A4P, SMC1A, SORBS3, SYK, TACC2, TBXA2R, TP53, TRIM13, UBE2C, UGDH, VAV3, VWA7

Down-regulated or lower (110):
HUNK, AUH, GTF2A1, CNIH1, CD86, CLDN9, COBLL1, BTBD7, CDC16, H2AC8, CCDC30, LDHC, CERS6, GFI1B, DAXX, DPF2, HAND2, ZSCAN2, CHST3, SHTN1, COPB2, BAD, ECEL1, DDX6, COL6A1,
NBR1, BZW1, RIGI, CRB1, MRPL19, CRYZL1, AUP1, CD84, CYP2A7, TNIP1, DHRS2, GABRE, ABHD2, BAHD1, PPP2R5D, CDK16, ASB1, CBR3, LOC100287483, EPO, ARF1, ERP44, IFNA2, AKR1C1, CDC14A,
BTN3A1, CLDN11, ACTR5, MAP2K2, CCNF, AGGF1, ALX4, POU2F2, CDK10, EGFR, PARM1, DPY19L2P2, FOXK2, COX7C, NRAS, HROB, GRIA3, RXYLT1, SESN1, NCK2, RPN1, HSPH1, GNA12, ZSCAN18, LPGAT1,
MEIS3P1, GJC2, DPP6, ANXA2, DNPH1, GNAS, MPP3, ZXDC, ARL1, PSME2, TXNL4B, ZWILCH, GFPT1, LMX1B, OXCT1, TBX19, MELK, GRK3, TRIM2, GABRQ, NCR3, HAUS5, GUCA2B, GNAL, CANT1,
DEGS1, CEP57, KNOP1, GAD1, EIF2B1, ATP8B4, PHGDH, STAT5B, GPR25, OGDH
